CRCGN017_MCF10A.TP53.M_24H:D17
Homo sapiens, Harmonizome dataset Carcinogenome Chemical Perturbation Carcinogenicity Signatures

chlorpropamide 33.49 um perturbation at 24 h in MCF10A.TP53.M (Carcinogenome)

Set type: small molecule perturbation
Association: gene-small molecule perturbation associations by differential expression of gene following small molecule perturbation
Measurement: gene expression by L1000 assay

Increased expression (2):
EAPP, SPAG4

Decreased expression (7):
SCYL3, SNCA, ADH5, BAG3, HMG20B, SDC1, TRAPPC3
